Organism: Homo sapiens
Source: Enrichr library LINCS L1000 Chem Pert
Set type: genes differentially expressed after treatment with a drug or compound
Resource: https://clue.io/

Up-regulated or higher (100):
- PLCE1 (phospholipase C epsilon 1)
- PRPF18 (pre-mRNA processing factor 18)
- MAP2K2 (mitogen-activated protein kinase kinase 2)
- TCP10L (t-complex 10 like)
- DIMT1 (DIM1 rRNA methyltransferase and ribosome maturation factor)
- FERMT2 (FERM domain containing kindlin 2)
- SRCAP (Snf2 related CREBBP activator protein)
- DDB2 (damage specific DNA binding protein 2)
- ATRAID (all-trans retinoic acid induced differentiation factor)
- NCR3 (natural cytotoxicity triggering receptor 3)
- ARID4B (AT-rich interaction domain 4B)
- MLEC (malectin)
- NBR1 (NBR1 autophagy cargo receptor)
- SPAG7 (sperm associated antigen 7)
- ARID1A (AT-rich interaction domain 1A)
- ARHGAP19 (Rho GTPase activating protein 19)
- RAD50 (RAD50 double strand break repair protein)
- ADCYAP1 (adenylate cyclase activating polypeptide 1)
- FOXC2 (forkhead box C2)
- OGFRL1 (opioid growth factor receptor like 1)
- OGFOD1 (2-oxoglutarate and iron dependent oxygenase domain containing 1)
- LINC01565 (long independently transcribed non-coding RNA 1565)
- ARHGAP22 (Rho GTPase activating protein 22)
- TBC1D1 (TBC1 domain family member 1)
- ABHD6 (abhydrolase domain containing 6, acylglycerol lipase)
- PIGF (phosphatidylinositol glycan anchor biosynthesis class F)
- ICOS (inducible T cell costimulator)
- NPM1 (nucleophosmin 1)
- IGF1R (insulin like growth factor 1 receptor)
- CEP76 (centrosomal protein 76)
- FDFT1 (farnesyl-diphosphate farnesyltransferase 1)
- RAB3GAP2 (RAB3 GTPase activating non-catalytic protein subunit 2)
- HIGD1B (HIG1 hypoxia inducible domain family member 1B)
- CDH8 (cadherin 8)
- NOX4 (NADPH oxidase 4)
- GYG2 (glycogenin 2)
- TDRD3 (tudor domain containing 3)
- CA3 (carbonic anhydrase 3)
- RREB1 (ras responsive element binding protein 1)
- IL16 (interleukin 16)
- IL5RA (interleukin 5 receptor subunit alpha)
- COMMD8 (COMM domain containing 8)
- BHLHE40 (basic helix-loop-helix family member e40)
- CTNNAL1 (catenin alpha like 1)
- KCTD14 (potassium channel tetramerization domain containing 14)
- ATXN10 (ataxin 10)
- EPHX2 (epoxide hydrolase 2)
- ABI2 (abl interactor 2)
- APOE (apolipoprotein E)
- PPFIBP2 (PPFIB scaffold protein 2)
- PPP1CB (protein phosphatase 1 catalytic subunit beta)
- GOLGA2 (golgin A2)
- PARM1 (prostate androgen-regulated mucin-like protein 1)
- LOC100499177
- ATP2B1 (ATPase plasma membrane Ca2+ transporting 1)
- NPEPL1 (aminopeptidase like 1)
- AMACR (alpha-methylacyl-CoA racemase)
- DGCR6L (DiGeorge syndrome critical region gene 6 like)
- PIN1P1 (peptidylprolyl cis/trans isomerase, NIMA-interacting 1 pseudogene 1)
- NRXN2 (neurexin 2)
- KCNJ12 (potassium inwardly rectifying channel subfamily J member 12)
- COPS7B (COP9 signalosome subunit 7B)
- ZNF821 (zinc finger protein 821)
- DYRK1B (dual specificity tyrosine phosphorylation regulated kinase 1B)
- FEZ2 (fasciculation and elongation protein zeta 2)
- CEP164 (centrosomal protein 164)
- ADAMTS7 (ADAM metallopeptidase with thrombospondin type 1 motif 7)
- CAPG (capping actin protein, gelsolin like)
- REEP5 (receptor accessory protein 5)
- CSK (C-terminal Src kinase)
- RENBP (renin binding protein)
- TAF1A (TATA-box binding protein associated factor, RNA polymerase I subunit A)
- DTNA (dystrobrevin alpha)
- DTX2 (deltex E3 ubiquitin ligase 2)
- LHCGR (luteinizing hormone/choriogonadotropin receptor)
- MTMR7 (myotubularin related protein 7)
- GNL3L (G protein nucleolar 3 like)
- ENDOU (endonuclease, poly(U) specific)
- HTR5A (5-hydroxytryptamine receptor 5A)
- PNP (purine nucleoside phosphorylase)
- CFH (complement factor H)
- CPOX (coproporphyrinogen oxidase)
- ADH5 (alcohol dehydrogenase 5 (class III), chi polypeptide)
- BAIAP2 (BAR/IMD domain containing adaptor protein 2)
- CTBP2 (C-terminal binding protein 2)
- REEP4 (receptor accessory protein 4)
- INF2 (inverted formin 2)
- EXOG (exo/endonuclease G)
- EI24 (EI24 autophagy associated transmembrane protein)
- CALU (calumenin)
- ALDH7A1 (aldehyde dehydrogenase 7 family member A1)
- CNPPD1 (cyclin Pas1/PHO80 domain containing 1)
- HAVCR1 (hepatitis A virus cellular receptor 1)
- GABRB3 (gamma-aminobutyric acid type A receptor subunit beta3)
- CPD (carboxypeptidase D)
- ANK1 (ankyrin 1)
- PPIA (peptidylprolyl isomerase A)
- MRPL15 (mitochondrial ribosomal protein L15)
- MEIS3P1 (Meis homeobox 3 pseudogene 1)
- HNRNPA3 (heterogeneous nuclear ribonucleoprotein A3)

Down-regulated or lower (108):
ATP6V0A1, BTD, CCT8L2, BABAM2, TIMELESS, ARMC8, TFDP1, AMIGO2, ALAD, ASTN1, ATP6V1D, PSME2, ARL1, BTC, GABRP, CASP10, NOP14-AS1, NRSN2, CILP, CD33, EIF4EBP1, CD24, FCAR, BAD, ATP2A3,
DSP, NRTN, SPATA6, ZC2HC1C, SATB1, EPHB3, RPN1, GNG11, CD86, CES3, ARRB2, KXD1, DUSP3, ADGRB1, STAT5B, ACADL, ASXL1, DNASE2, LAGE3, GFI1B, TOR1A, RTL10, CHD3, HROB, ADD3,
DAXX, LSR, CCL19, PPIB, ABHD2, RFX5, ATOX1, FOLH1, GPAA1, ESS2, ADAM5, RETREG2, ANKRD2, ASGR2, ADRB3, GUCY1A2, ALOX12, ELK4, ACTB, CD7, AAK1, KIFBP, CYP2D6, ALDH6A1, UTP25,
KHDC4, ALOX12B, JMJD6, ATP2B4, BAHD1, EED, ADCY1, DNAJC9, AKR1C1, AP3S2, SNCA, NRCAM, PIP4K2B, GK, TIMM17B, HPCAL4, RFC2, CD53, AMZ2, MYL9, KPLCE, FKBP1A, RSRP1, CALR, CLIC4,
ATXN7L1, CHRNG, CEP135, RRN3, DEGS1, CD55, SGF29, AMD1

Set: CPC008 MCF7 24H-ncgc00185087-01-10.0
